CRCGN014_HEPG2_3H:P15
Homo sapiens, Harmonizome dataset Carcinogenome Chemical Perturbation Carcinogenicity Signatures

diallyl phthalate 39.4 um perturbation at 3 h in HEPG2 (Carcinogenome)

Set type: small molecule perturbation
Association: gene-small molecule perturbation associations by differential expression of gene following small molecule perturbation
Measurement: gene expression by L1000 assay

Increased expression (25):
CHMP6, MAP7, HOXA10, JADE2, GSTZ1, CHEK2, COPS7A, GPER1, KIFBP, SFTPB, P4HTM, AMDHD2, CASP2, UFM1, DENND2D, RPP38, PIH1D1, IKBKE, INPP4B, HOXA10-HOXA9, CXCL2, DDX42, CDC45, BACE2, GATA2

Decreased expression (16):
ADI1 IDH1 VAT1 IARS2 ZMIZ1 PCNA LOC124907782 DCK TES COG7 EGF RALA LDHD CCNB2 PRPF4 ANKRD6
